Organism: Homo sapiens
Source: Enrichr library Sciplex Drug Perturbation Signatures 2025
Set type: genes differentially expressed after treatment with a drug or compound
Resource: https://jaspar.elixir.no/

Up-regulated or higher (500):
HMCN1, PDLIM5, RPL18A, PRKD2, FLNB, AKAP9, SYTL2, FOXP1, GMCL1, STARD13, CSDE1, UST, THRB, TENM3, CBFA2T2, RNFT1, SPPL3, CLTA, KTN1, MYH9, SLC38A2, AHI1, S100A13, CYP1B1, PAWR,
EVL, ECE1, CHD6, RPL6, KLHL24, SARAF, BCAS4, GTF2IRD2B, AOPEP, PATJ, PPM1G, POTEF, FOXN3, KANTR, GPRC5A, ST8SIA4, TERF2IP, BRWD1, ATG13, DTNA, TSC1, PRPF3, PTPN12, N4BP3, ZCCHC7,
FBXO11, OSBPL2, KDM5B, ENOPH1, HSPB1, LIMA1, BRD1, TMCC1, FGF13, RASA2, ZSWIM6, GOLPH3, SLC4A7, PBX1, APOLD1, GATA3, SCUBE2, PCMTD1, KIAA0319L, RACK1, IRS1, CDK6, HNRNPA1, STC2, LDLRAD4,
PRR11, FUCA2, RIN2, SENP2, ZMYND11, AHNAK, NAALADL2, RAB11FIP1, EYA2, ZFP36L2, LARP4B, APBB2, UGCG, RB1CC1, SPIDR, DENND4C, WWP1, FAM120A, CEP95, DIP2C, TSTD1, DOCK6, NACA, EXOC4, COL5A1,
DNPEP, ARHGAP24, ACTR10, CSNK1A1, TMEM164, NT5C2, EEF2, SMIM14, ABLIM1, ATP5MF, ITPR2, ARHGAP12, TRAK1, UBA1, WDR26, RPL4, CASK, FBXL18, KHSRP, ZBTB37, DLGAP4, RPLP2, UBXN4, MRTFA, ZKSCAN1,
SBNO1, HSDL2, PIK3CB, IRX2, SEMA3C, VPS37C, HLTF, CADM1, TXNIP, DDB2, RPL30, ADIPOR2, EPHA4, DENND1A, FERMT2, SMARCA4, LATS2, SPAG9, LMO7, SLU7, SERBP1, IGF1R, RPL18, LPP, MYO16,
CYP20A1, PCED1B, PFDN5, ATXN3, STXBP4, SH3D19, SIPA1L3, DSCAM, ANXA2, ALCAM, EXT2, SYDE2, NDUFA10, MICU1, RPS6KA5, BCL2L1, MRPL13, DOP1B, SRSF11, IGFBP5, ATOX1, SEH1L, ZNF518A, H3-3B, TCF7L2,
HP1BP3, MEF2A, SETX, CAMK1D, CCT4, PACS1, UBE2H, MAPK14, NHS, SH3RF1, CLDN4, SLC35D2, MYO6, RPS19, PABPC1, DOCK7, CCDC170, STX5, CAPN9, WASHC2C, CNST, RNF38, RSF1, ARID4A, VPS28,
DCDC2, WWC1, SLC5A6, MYH14, KRABD5, SPINT1, SDCCAG8, WIPI1, WWC2, PTPN4, ATP6V1G1, RCAN2, RPS8, EIF3A, SENP5, ATP11A, MAGI3, MDM4, SHISA9, RICTOR, RSRC1, RAB27B, TAOK1, EEIG1, XRN1,
TNRC6B, CHD7, PTK7, SEC31A, ZZZ3, LUC7L3, INPP4B, BRD10, VEGFB, RPL29, PARD6B, DMAC2L, SETD5, JAK1, QRICH1, SLC6A14, KAZN, BCLAF1, ARL6IP1, MTR, SMAD3, SUSD6, CEACAM5, CYRIB, UTRN,
DST, HERC4, DNAH14, SNX29, PHF21A, FREM2, THOC2, MACO1, RPS10, WIPI2, HERC3, ARSG, ABHD2, UBC, RBMX, STX16, BABAM2, RPL37A, RPS21, TRMT10B, PCM1, ZNRF1, R3HDM2, YME1L1, YPEL3,
MYO1E, SHANK2, ERBB4, GPCPD1, COMMD10, BCAS1, DCTN4, ACTG1, TRAPPC8, BMPR1B, PPP3CA, MAP3K5, FUT8, RPL10A, MBTD1, CACUL1, GDNF, REST, SLC11A2, ERBIN, EFHD1, EHHADH, ENSA, GNA14, CSNK1G1,
GOLGB1, PLEKHA6, TMEM150C, FOXO3, SERINC5, FRYL, RPS6, RERG, TAX1BP1, RPL13A, TACSTD2, FAM13B, BTBD7, FOXK1, FAM174B, ZSWIM5, SPTSSB, HSP90AB1, RBM39, CUEDC1, COG5, PPP1R12A, RPS2, GLCCI1, STRBP,
LSM3, TRMT2B, RAB1A, MTF2, NOP53, CCDC91, MACC1, ACOX1, CELF1, MAP7, ATXN1, ATXN7, DCAF7, PDE7A, CRIM1, KALRN, KIF16B, DAAM1, LMNB2, ACYP2, IMMP2L, NEBL, INSR, PRAG1, LCOR,
RBM6, XKR6, PTPRK, TFDP2, ATMIN, RBPJ, MAP4K4, NR1D2, THRAP3, ATP5MC2, PREX1, SETD2, POLR2E, PHC3, TCFL5, GNAQ, RPS16, NQO1, CCNY, ARHGAP5, DSPP, TGFB2, RPL37, CDK19, RPS9,
GTF2F1, SHROOM2, MAML3, TRIP12, RPS11, ADGRG6, ZNFX1, ILF3, SMURF2, CCDC50, FTH1, RAB30, RYBP, ERC2, DOCK5, BTBD2, TRPS1, SASH1, RPL12, RELCH, RERE, SLC19A2, RALGPS1, BRD3, MYB,
CCSER1, BRF1, ATP13A3, SENP6, FLNA, CDV3, SYCP2, BCL2, NRCAM, NPNT, OSTM1, AKAP10, GXYLT1, HSDL1, TNRC18, TMEM254, ZFAND3, RPL15, SMARCC1, PAN3, WBP1L, UBAC2, SDC4, TACC1, MAP3K3,
TTC3, FBXO42, FZR1, PRKCZ, GABPB2, NR2F2, ZNF217, ARID2, CALML5, PCBD2, SPDEF, MLPH, TANC2, DHX40, MMAB, HEATR6, UBE4B, CMYA5, POLG2, BTG1, CREBRF, STX3, PHF20L1, SPTBN1, SQSTM1,
TTC39B, ASCC3, ANK3, HS3ST3A1, POGZ, TOGARAM1, STAU1, CNKSR3, BAZ1B, PAPSS2, NUBPL, RAPGEF2, TRIM56, TUG1, ATP9A, PIBF1, RPS18, ATOSA, SLC38A1, NEDD9, DOCK1, PKP4, MBTPS1, ZNF704, RPS17,
RBMS1, ITGB5, LARGE1, LRMDA, KIAA0513, IREB2, RPL31, BCAS3, ARHGEF10L, CCZ1B, HBS1L, RAB5A, OSBPL9, PARD3, NPAS3, RPL35A, ARHGAP35, STK38, ZBTB20, PIK3CA, TYW1B, XIAP, MRTFB, NRDC, NCKAP5

Down-regulated or lower (499):
AKAP1, NHERF1, CTSD, AK7, ELOF1, CXXC5, USP14, PDIA3, ADARB1, MACF1, SLC1A5, MAPK6, MSI2, LRP10, CTCF, TRERF1, ANKRD11, MPP7, SACK1B, SULF2, ACOT7, GREB1, SIPA1L1, HECTD1, ACTR3,
EIF2AK1, NCOA3, SKA2, ACTN1, PMEPA1, LMBR1, TPX2, EEF1A2, EIF5AL1, SFXN2, MIS18BP1, RC3H1, PA2G4, SRSF3, REEP3, ATRNL1, ELP2, HIF1A, MPZ, SPATS2, JAK2, FANCI, PRRC2B, ASCC2, CBX5,
RMND1, XPO1, THSD4, GPR137C, PTP4A2, ELF2, LPCAT1, CDC14A, IARS1, TOP1, SMIM44, PTPRG, SDK1, ATP1B1, MTHFD1L, GDI2, LDLR, TMEM64, MUSK, NECAB1, UPF2, SCD, FASN, CHEK2, BSG,
PRICKLE2, SAP130, KDM2A, SCCPDH, DHDDS, CCT2, MARCHF7, NPLOC4, ENO1, NINJ1, LLGL2, SUMO2, AAK1, WAPL, GINS1, RPRD2, UBE2O, ZMYND8, BUD23, GTF2F2, IFI27, CENPB, TRIM37, LDLRAD3, ATP1A4,
NUP155, ZBTB35, CDC123, EIF2S1, TPI1, VMP1, UBE2L3, TMEM120B, NHSL1, CLEC16A, PRKCE, BRCA1, TM7SF2, HSPH1, TPT1, CCT7, SUPT16H, RNASE3, CANX, TUBD1, GAPDH, GFRA1, CEP128, TPD52, FKBP8,
HDGFL3, PRKDC, SYAP1, HSPA5, SLC35E1, SMG7, GIPC1, SND1, STARD10, BIRC6, NCAPG2, HSP90AA1, FKBP4, RBPMS, TBK1, RHOBTB3, COPE, CELSR1, TMED10, LAPTM4B, PTRH2, KMT2C, MAPK1IP1L, YWHAE, MECP2,
JPT2, HNRNPA2B1, PSPC1, HNRNPD, LOC112694756, ANLN, PCYOX1, VDAC2, MALRD1, TMPO, WDHD1, PDSS2, HOOK2, METTL2A, ZNRF3, HACD2, AGR2, ZNF652, TFF1, PSMD1, SYNGR2, LMAN2, FAF1, CHCHD3, ODF2,
PER2, MEIS2, POLDIP3, GNGT1, ATP2A2, GPHN, TXNDC16, OTUD7B, HECW2, VWA8, GNAS, GNA12, DIAPH1, KIF4A, CPA6, TBL1X, SCAMP3, TEX14, MMS22L, AMBRA1, TK1, TMEM132A, ZDHHC12, WWP2, RABEP1,
MED13L, CLASP1, TASOR2, COX8A, SEC61A1, EIF4G2, DICER1, CHD9, UGDH, SLC39A11, KNL1, NF1, SRGAP1, OGDH, ATAD2, PHF14, TJP1, DCAF10, EIF3B, RPS5, WWOX, NHP2, MXD1, PFKL, NRG3,
DDX56, GRHL2, FANCC, UBQLN1, CLTC, MAP3K20, KRT8, NOP58, SUCLG2, FBXW7, KIF21A, UBE2K, RRP1B, TMTC3, CKAP5, MBOAT7, MCM7, ACACA, MAP2K1, ARHGAP11B, SHMT1, MPHOSPH10, NFIB, COX6C, KRT19,
TAF3, HNRNPC, CLDN7, AK1, UBE2D2, SLC24A3, MLEC, RPL39, CHRNA5, ARPC2, EEF1D, ERO1A, SETDB1, CDH15, ADGRV1, SSR4, TOP3A, ESYT1, ABHD18, FDPS, INSIG1, LTBP1, EEA1, METTL8, GMDS,
TUBB, PTPRA, GTF3C1, MUC1, ITPRID2, CSTPP1, NBAS, P4HB, SLC39A6, EIF4E, DNM1L, GRB2, RDH11, GNPDA1, CLINT1, SRPK1, MACROD2, PHIP, LMX1B, BMP7, PRC1, NCOA6, SLC25A13, CA12, PRDX2,
FLOT2, AARS1, DPY19L4, HLCS, TBCA, PUS7, ANKRD50, UNK, RASSF8, DHTKD1, EPB41L2, MARK3, PSMD12, GLYR1, UGGT2, SRP54, CNOT4, EPHA6, RGS3, SSBP2, MKI67, HIPK1, GLG1, ETFA, CMC2,
NLN, MYBL2, RPS6KB1, CENPF, MPHOSPH9, LDHA, LEO1, PLXDC2, TPM4, AREG, PAFAH1B1, UVRAG, ZNF292, CAMKMT, BLVRB, SLC7A2, DHCR7, CDC42BPA, CLN6, BRCA2, BRIP1, KYNU, PITPNC1, PKM, EGFL7,
COBLL1, GALNT6, WDR33, LMNA, UBR2, RFWD3, ALG8, VPS72, IER3, TOPBP1, WDR4, PCDHB16, TRIM25, LRP8, MELK, RAB31, PPIB, UBL4A, GOLGA3, EIF4G1, ZMYM4, APPBP2, TPM3, SLC12A2, DYNLL2,
NT5C3A, MBNL1, NFATC2IP, TUFM, ORAI2, TMPRSS4, HSP90B1, NIPBL, CYB5B, KDELR2, HPS5, TRIM33, CLOCK, NSD2, PTEN, RASSF3, CADPS2, PPM1E, DLGAP5, SLC6A4, BICDL1, SET, CYBA, DNAJC1, YWHAB,
RPN2, GNA13, MTSS1, RGS6, TIAM1, RAB10, CSE1L, SMG6, FGF12, IFI6, MEIS1, GREB1L, JARID2, EIF4G3, ANKFY1, NUCKS1, MBD5, SRPK2, PTGES2, PLCB4, GSK3B, SERPINA3, MAP2K2, EIF4B, NCOA2,
UBR3, TRRAP, FANCL, MB21D2, CALCR, INTS2, IDH2, CALR, CBX1, BRI3BP, CEMIP2, SLC25A2, PRKRIP1, SLC7A1, SPPL2A, BICD1, PRRC2C, AVL9, MARCHF6, USP32, TMBIM6, NUP153, RAB33B, CD63, DNAJC5,
TGFB1, SON, OLA1, PRKCA, KRT18, DDX5, PDIA6, ANKS1B, GALNTL6, SKP1, CERS6, PFN1, POLR2L, KPNA1, PLCXD3, NCAM2, FANCA, MAST2, HIP1, RPS29, MCM8, BAZ1A, HOOK1, HNRNPAB, ADAM10,
ACTN4, CDC42BPB, XPO4, ARCN1, SYNCRIP, DLG5, ADCY1, ASH1L, MAVS, TIMELESS, TMEM184B, BPTF, DDX6, ASB7, RDX, MGP, PBX3, ADAMTS19, SQLE, LGALS3BP, NPDC1, GEMIN5, TUBA1B, EPB41L5

Gene set: MCF7 TEMSIROLIMUS 100NM 24H
